Organism: Homo sapiens
Source: Enrichr library LINCS L1000 Chem Pert
Set type: genes differentially expressed after treatment with a drug or compound
Resource: https://clue.io/

Up-regulated or higher (62):
- ADGRG6 (adhesion G protein-coupled receptor G6)
- ALDOB (aldolase, fructose-bisphosphate B)
- AMDHD2 (amidohydrolase domain containing 2)
- ATP9A (ATPase phospholipid transporting 9A)
- BACE2 (beta-secretase 2)
- C2CD5 (C2 calcium dependent domain containing 5)
- CDK19 (cyclin dependent kinase 19)
- CHI3L1 (chitinase 3 like 1)
- CLDN10 (claudin 10)
- DDIT3 (DNA damage inducible transcript 3)
- DEPP1 (DEPP autophagy regulator 1)
- DHRS3 (dehydrogenase/reductase 3)
- EEIG1 (estrogen-induced osteoclastogenesis regulator 1)
- EPAS1 (endothelial PAS domain protein 1)
- FCGBP (Fc gamma binding protein)
- FOXG1 (forkhead box G1)
- GADD45B (growth arrest and DNA damage inducible beta)
- GCNT3 (glucosaminyl (N-acetyl) transferase 3, mucin type)
- GDF15 (growth differentiation factor 15)
- GPM6A (glycoprotein M6A)
- GPNMB (glycoprotein nmb)
- GPX4 (glutathione peroxidase 4)
- HOXA5 (homeobox A5)
- HPGD (15-hydroxyprostaglandin dehydrogenase)
- HSD17B2 (hydroxysteroid 17-beta dehydrogenase 2)
- HSPD1 (heat shock protein family D (Hsp60) member 1)
- IRS2 (insulin receptor substrate 2)
- ITGA6 (integrin subunit alpha 6)
- LETMD1 (LETM1 domain containing 1)
- LGALS3 (galectin 3)
- LGALS4 (galectin 4)
- LHX2 (LIM homeobox 2)
- MAGEA3 (MAGE family member A3)
- MAGEA6 (MAGE family member A6)
- MAGEB2 (MAGE family member B2)
- MCUR1 (mitochondrial calcium uniporter regulator 1)
- MGAT4B (alpha-1,3-mannosyl-glycoprotein 4-beta-N-acetylglucosaminyltransferase B)
- MTA1 (metastasis associated 1)
- NPC1 (NPC intracellular cholesterol transporter 1)
- PLPP2 (phospholipid phosphatase 2)
- PLSCR4 (phospholipid scramblase 4)
- PNKP (polynucleotide kinase 3'-phosphatase)
- PPIE (peptidylprolyl isomerase E)
- RPS6KA5 (ribosomal protein S6 kinase A5)
- SAT1 (spermidine/spermine N1-acetyltransferase 1)
- SDCBP (syndecan binding protein)
- SHC1 (SHC adaptor protein 1)
- SLC25A6 (solute carrier family 25 member 6)
- SLC37A4 (solute carrier family 37 member 4)
- SOX9 (SRY-box transcription factor 9)
- SPRED2 (sprouty related EVH1 domain containing 2)
- SQSTM1 (sequestosome 1)
- STX1A (syntaxin 1A)
- STX7 (syntaxin 7)
- SYNE2 (spectrin repeat containing nuclear envelope protein 2)
- TNFRSF14 (TNF receptor superfamily member 14)
- TPP1 (tripeptidyl peptidase 1)
- TSPAN1 (tetraspanin 1)
- VAT1 (vesicle amine transport 1)
- VAV3 (vav guanine nucleotide exchange factor 3)
- VNN1 (vanin 1)
- ZNF91 (zinc finger protein 91)

Down-regulated or lower (105):
SPARC GLIPR1 C3 THBS1 FKBP11 TNS1 NDNF S100A2 TMEM45A TACSTD2 P4HA1 TNC GTF2A2 CXCL14 S100A8 XBP1 ENO1 PRPS1 TMED2 RHOB SLC16A3 TUSC3 ANP32A AMMECR1 LY6D
SLPI BASP1 PGM1 JCHAIN FKBP14 UCHL3 CCNA2 SLC39A8 CYP51A1 KDELR2 LGALS3BP PGAM1 LOXL1 DLK1 AK4 PKM NAT1 PPIB CLIC3 NEFH CA12 ID1 TFF3 KRT5 GBP1
AQP3 BNIP3 ADGRL2 SERPINB2 CADM1 NID2 EMP2 PRDX4 TCF4 CST6 JPT1 G3BP1 SUB1 MYCN PPIC IGHM TOX3 CYB5A LAMP1 IGL MAGED1 PLAT PLOD2 SQLE CKAP4
STC2 P4HA2 PYCR1 SELENOT TTN IGFBP3 EPHA3 PGK1 PNP APOD MRPL13 VCAN S100A9 COL1A1 TSPAN13 LMNB1 ATP1B1 CTSC BAG3 DHCR24 CX3CR1 GPATCH8 TUBA4A IGKC FAM162A
ACTR2 PCP4 TMEM47 MLEC SCNN1A

Gene list: LJP007 HA1E 24H-NVP-BGT226-0.37
